Organism: Homo sapiens
Source: Harmonizome dataset Tahoe Therapeutics Tahoe 100M Perturbation Atlas
Set type: drug perturbation
Association: gene-drug perturbation associations by differential expression of gene following drug perturbation
Measurement: gene expression by RNA-seq

Increased expression (100):
- PDE4D (phosphodiesterase 4D)
- HSP90B1 (heat shock protein 90 beta family member 1)
- FTH1 (ferritin heavy chain 1)
- EXT1 (exostosin glycosyltransferase 1)
- PDE10A (phosphodiesterase 10A)
- ERO1A (endoplasmic reticulum oxidoreductase 1 alpha)
- SPTBN1 (spectrin beta, non-erythrocytic 1)
- SEMA3A (semaphorin 3A)
- PKM (pyruvate kinase M1/2)
- FTL (ferritin light chain)
- SND1 (staphylococcal nuclease and tudor domain containing 1)
- DST (dystonin)
- GAPDH (glyceraldehyde-3-phosphate dehydrogenase)
- NAP1L1 (nucleosome assembly protein 1 like 1)
- HSP90AA1 (heat shock protein 90 alpha family class A member 1)
- EPS8 (EGFR pathway substrate 8, signaling adaptor)
- RPS12 (ribosomal protein S12)
- ERBIN (erbb2 interacting protein)
- GNPDA1 (glucosamine-6-phosphate deaminase 1)
- RPL35A (ribosomal protein L35a)
- PLOD2 (procollagen-lysine,2-oxoglutarate 5-dioxygenase 2)
- P4HB (prolyl 4-hydroxylase subunit beta)
- LRRFIP1 (LRR binding FLII interacting protein 1)
- IGFBP3 (insulin like growth factor binding protein 3)
- SBF2 (SET binding factor 2)
- NCOA3 (nuclear receptor coactivator 3)
- PGK1 (phosphoglycerate kinase 1)
- SCFD1 (sec1 family domain containing 1)
- EIF1 (eukaryotic translation initiation factor 1)
- RPS11 (ribosomal protein S11)
- PABPC1 (poly(A) binding protein cytoplasmic 1)
- PSD3 (pleckstrin and Sec7 domain containing 3)
- POTEF (POTE ankyrin domain family member F)
- SLC38A2 (solute carrier family 38 member 2)
- PTK2 (protein tyrosine kinase 2)
- ERC2 (ELKS/RAB6-interacting/CAST family member 2)
- RUNX1 (RUNX family transcription factor 1)
- CDH11 (cadherin 11)
- GFPT1 (glutamine--fructose-6-phosphate transaminase 1)
- SRRM2 (serine/arginine repetitive matrix 2)
- BIRC6 (baculoviral IAP repeat containing 6)
- CSNK1A1 (casein kinase 1 alpha 1)
- SAMD4A (sterile alpha motif domain containing 4A)
- BRIP1 (BRCA1 interacting DNA helicase 1)
- PLEC (plectin)
- EFNA5 (ephrin A5)
- ASPH (aspartate beta-hydroxylase)
- CBFA2T2 (CBFA2/RUNX1 partner transcriptional co-repressor 2)
- GLS2 (glutaminase 2)
- GPC6 (glypican 6)
- INTS6 (integrator complex subunit 6)
- GNAS (GNAS complex locus)
- ALCAM (activated leukocyte cell adhesion molecule)
- RORA (RAR related orphan receptor A)
- TRIO (trio Rho guanine nucleotide exchange factor)
- FMN1 (formin 1)
- TCF12 (transcription factor 12)
- UBR5 (ubiquitin protein ligase E3 component n-recognin 5)
- PRKN (parkin RBR E3 ubiquitin protein ligase)
- OGA (O-GlcNAcase)
- CDK6 (cyclin dependent kinase 6)
- KDM6A (lysine demethylase 6A)
- TXNRD1 (thioredoxin reductase 1)
- OSBPL8 (oxysterol binding protein like 8)
- LDHA (lactate dehydrogenase A)
- ARHGAP32 (Rho GTPase activating protein 32)
- TPT1 (tumor protein, translationally-controlled 1)
- ZNF292 (zinc finger protein 292)
- MBOAT2 (membrane bound glycerophospholipid O-acyltransferase 2)
- ERRFI1 (ERBB receptor feedback inhibitor 1)
- TAX1BP1 (Tax1 binding protein 1)
- PLCB1 (phospholipase C beta 1)
- ASH1L (ASH1 like histone lysine methyltransferase)
- ROCK1 (Rho associated coiled-coil containing protein kinase 1)
- PRRC2C (proline rich coiled-coil 2C)
- SPAG9 (sperm associated antigen 9)
- VCL (vinculin)
- MED13 (mediator complex subunit 13)
- FAM13A (family with sequence similarity 13 member A)
- RASA2 (RAS p21 protein activator 2)
- NKD1 (NKD inhibitor of Wnt signaling pathway 1)
- CTBP2 (C-terminal binding protein 2)
- GBE1 (1,4-alpha-glucan branching enzyme 1)
- DSCAM (DS cell adhesion molecule)
- STC1 (stanniocalcin 1)
- AKAP9 (A-kinase anchoring protein 9)
- NDRG1 (N-myc downstream regulated 1)
- FNDC3A (fibronectin type III domain containing 3A)
- MAP1B (microtubule associated protein 1B)
- RERE (arginine-glutamic acid dipeptide repeats)
- CANX (calnexin)
- LUC7L3 (LUC7 like 3 pre-mRNA splicing factor)
- USP34 (ubiquitin specific peptidase 34)
- ARB2A (ARB2 cotranscriptional regulator A)
- P4HA1 (prolyl 4-hydroxylase subunit alpha 1)
- VMP1 (vacuole membrane protein 1)
- CMIP (c-Maf inducing protein)
- RPL19 (ribosomal protein L19)
- TOP1 (DNA topoisomerase I)
- MKLN1 (muskelin 1)

Decreased expression (100):
MMAB, FN1, HMGA2, TMSB10, PCBP2, THSD4, ARID2, RBPJ, ANKRD12, CD44, ATP11A, RTN4, EGFR, HNRNPA2B1, MYO10, RPS27A, VIM, PTMA, ENO1, HNRNPC, RPLP1, ATP2B1, OSMR, MDGA2, PPFIBP1,
PRKCA, SLTM, ARHGAP5, COL1A1, KANSL1, B2M, EMP1, RNF213, SEC31A, MAP4K4, TXNIP, KCNMA1, LPP, NAV1, CXCL8, ITGA6, KTN1, MMP1, IGF1R, ANKHD1, RPL34, PDE8A, RBM25, AP3B1, SLC38A1,
PATJ, HSPA5, PTPN12, SLC2A13, INHBA, PALM2AKAP2, PTPRM, TBC1D5, RPL23, UBAC2, NHSL1, CD55, FBXW7, TAF1D, ITGB1, ASAP1, SMYD3, RAD51B, MARK3, UBE2E2, RCOR1, GMDS, FOXP1, RASAL2, RAB7A,
SERPINE1, LAMB3, YWHAZ, ANXA2, IGF2BP2, GSK3B, DCBLD2, MCL1, SIK3, ESYT2, GOLGB1, RPS6, LAMA4, TJP1, AGAP1, JARID2, MACF1, MT2A, FNDC3B, RPL31, CCND1, RSF1, ARIH1, HIVEP3, MYH9

Gene set: Sodium Salicylate_NCI-H596
Sodium Salicylate perturbation in NCI-H596 cell line (Tahoe Therapeutics)
